Gene set: CPC005 PC3 24H-calcipotriol-10.0
Species: Homo sapiens
Database: Enrichr library LINCS L1000 Chem Pert
Set type: genes differentially expressed after treatment with a drug or compound
Resource: https://clue.io/

Up-regulated or higher (64):
COL1A1, CCND1, DDX19A, ASMT, UGDH, NOS3, NNT, FBL, HNRNPH2, RARB, GYS1, AKR1C1, EPS8, EMC7, ATXN1, DCAF11, EIF1AX, IFNW1, MTCL1, BICD2, ARHGAP19, ITGB3, PHKB, CENPS, CAPN10,
ATF5, EPOR, ARHGAP22, HNRNPH3, CAPRIN1, EID1, AK2, AASS, CDKN2D, PMP22, EHD1, ANKMY1, NPBWR2, CLEC4A, NR2F6, CDK6, CEP72, AKR1C2, NOSIP, DLEC1, AFM, CD7, ADH5, CCDC15, ST3GAL6,
BEND5, DTX3, PNLIPRP2, IL6ST, CAPNS1, PMPCA, DPT, GRN, DNMT3L, PTK2B, CLDN7, ATF1, AKT1, CHRNG

Down-regulated or lower (16):
- ALDOA (aldolase, fructose-bisphosphate A)
- BAIAP2 (BAR/IMD domain containing adaptor protein 2)
- CLEC1B (C-type lectin domain family 1 member B)
- CLINT1 (clathrin interactor 1)
- ITPK1 (inositol-tetrakisphosphate 1-kinase)
- KCND3 (potassium voltage-gated channel subfamily D member 3)
- LILRB3 (leukocyte immunoglobulin like receptor B3)
- LMX1B (LIM homeobox transcription factor 1 beta)
- LOX (lysyl oxidase)
- MRPL19 (mitochondrial ribosomal protein L19)
- NPRL3 (NPR3 like, GATOR1 complex subunit)
- NR2E3 (nuclear receptor subfamily 2 group E member 3)
- NUDT21 (nudix hydrolase 21)
- TIMM9 (translocase of inner mitochondrial membrane 9)
- TRAM2 (translocation associated membrane protein 2)
- YRDC (yrdC N6-threonylcarbamoyltransferase domain containing)
